Organism: Homo sapiens
Source: Enrichr library LINCS L1000 Chem Pert Consensus Sigs
Set type: genes differentially expressed after treatment with a drug or compound
Resource: https://maayanlab.cloud/sigcom-lincs/#/Download

Up-regulated or higher (248):
ABCC4, ABHD11, ADD3, ADGRE5, ADIRF, AKAP12, AKAP9, ALCAM, AMDHD2, ANXA11, ANXA3, APOBEC3B, AREG, ARG1, ARPC1B, ASAP2, ATP6V0B, ATP6V1G1, BACH2, BAG3, BANK1, BCL2A1, BIK, BPI, CAB39,
CAMK2N1, CAMP, CAPN1, CBFB, CCL20, CCN2, CD55, CD59, CD74, CDC20, CEACAM6, CEACAM8, CEMIP, CFB, CFLAR, CHD7, CHI3L1, CHL1, CITED2, CLC, CLDN4, CLDN7, CLIC5, CMTM6, COBL,
CST6, CTSA, CTSC, CXCL1, CXCL3, CXCL8, DDX21, DEFA4, DHRS9, DIDO1, DUSP4, DUSP5, DUSP6, E2F5, EGR1, ELOVL2, ELOVL6, EMP1, EPCAM, EPS8, EPX, EREG, EZR, F3, FAM3C,
FHL2, FOSL1, FST, G0S2, GDPD3, GLDC, GLRX, GPD1L, GPR37, GPRC5A, GTPBP4, HBD, HK2, HMGA1, HMGA2, HMGCS1, HS3ST1, HSPA1A, IER2, IFITM2, IGF2BP3, IGFBP4, IL33R, IL4R, INPP4B,
ISG20, ITGA6, JUP, KLK10, KLK6, KLK7, KRT19, KRT23, LAMA3, LAMA5, LAMP5, LCN2, LGALS3BP, LIF, LMBRD1, LRP10, LRRC8B, LTF, LXN, MALL, MAMLD1, MAP7, MBOAT7, ME2, MET,
MGAM, MICAL2, MMP1, MMP11, MMP8, MMP9, MRPS30, MS4A3, MSLN, MSRA, MUC1, MUC16, MUC4, MVP, MYC, MYO5C, MYO6, MYOF, NAMPT, NAV3, NDUFAF4, NETO2, NID2, NOP16, NPAS2,
NR2F2, NR4A1, NR4A2, NT5E, ODC1, OSBPL10, PAX5, PHLDA1, PHLDA2, PI3, PLAT, PLAU, PLAUR, PLBD1, PLEKHB2, PLK1, PNMA8A, PNO1, PNOC, POLR3E, POU2AF1, PPBP, PRG2, PROM1, PTGS2,
PTPN1, PUM3, PUS7, QPCT, QSOX1, RAB11FIP1, RAB31, RARRES1, RASA1, RELB, RGS20, RHOF, RPIA, RRM2, S100A12, S100A9, S100P, SAT1, SATB2, SCEL, SCUBE2, SERPINB2, SERPINB3, SFRP1, SH2D3A,
SINHCAF, SLC27A2, SLC6A14, SLCO4A1, SLPI, SNCA, SNRPB2, SNX10, SOCS2, SPINT1, SPON1, SPRY1, SPRY2, SPRY4, SQOR, ST6GAL1, STC1, STEAP1, STX7, SYNE2, SYT1, TACSTD2, TBC1D9, TCN1, TFF1,
TFPI2, TICAM1, TM4SF1, TMEM158, TMEM33, TPM4, TPSAB1, TPSB2, TRIB2, TSPAN1, TSPAN4, TSPYL5, TTC9, UBE2C, UBE2J1, UGCG, UPK1B, USP6NL, VGLL4, VNN2, VPS37B, VTCN1, WT1

Down-regulated or lower (247):
ACAT2 ACKR3 ACSL1 ACTA2 ACTC1 ADA ADGRG1 ADH1B ADI1 AKR1B10 AKR1C1 AKR1C2 AKR1C3 ALDH6A1 ALDH9A1 AMZ2 ANKRD10 ANXA10 ANXA5 AOPEP AOX1 APLP2 AQP1 ARFGAP3 ARG2
ARL4A ATF4 ATP2B4 BHLHE41 C1R C4BPA CADM1 CALML3 CAMLG CASP2 CAV1 CD1B CD1E CD8A CDKN2C CFD CFH CHD9 CHRDL1 CLEC7A COL14A1 COL3A1 COL4A1 COL4A5 COL5A1
COXFA4L2 CPE CPQ CREG1 CRYAB CSRP2 CSTA CX3CR1 CXCL14 CYP1B1 DAB2 DCN DCXR DDB2 DEGS1 DMD DNAJB2 DNAJB4 DPYD DPYSL2 DSE DYRK3 ECH1 ECI2 EEF1D
EFEMP1 EIF2S3 ENAH EPB41L3 F13A1 F8 FADS1 FADS2 FBLN1 FBLN5 FGFR3 FHL1 FILIP1L FOXF2 FRZB FXYD1 FXYD6 GABARAPL1 GALNT10 GJA1 GRK5 GSTT1 HEG1 HLA-DQA1 HOXC6
HSDL2 HSPB8 ID1 ID2 IGFBP5 IGFBP6 IMPA2 INSIG1 ITGAV ITGBL1 ITM2A JADE1 JADE2 JUN KIF1A KLF10 KRT5 LAGE3 LARP6 LDLRAD4 LHFPL6 LIMCH1 LITAF LSM5 LUC7L3
LUM LY6D MAF MAOA MATN2 MBNL2 MCAM MFAP3L MFAP4 MFAP5 MGP MID1 MKNK1 MLF2 MLLT11 MME MOXD1 MPP1 MSX1 MYBPC1 MYLK NDNF NDRG1 NEDD9 NFATC3
NFIB NID1 NLGN4X NR1D2 NR3C1 NRIP1 NUPR1 OLFM1 OLFML3 P4HA1 P4HA2 P4HB PABPC3 PALLD PBLD PBX3 PCOLCE2 PDE4DIP PDGFRA PGAM1 PHF20 PHGDH PID1 PIEZO2 PIK3C2B
PIK3R1 PLA2G2A PLEKHA5 PLOD2 PLPP3 PPP1R3C PRKAG2 PRPS2 PRUNE2 PSAT1 PTGIS PTN PTP4A2 PXMP2 RAB13 RAMP3 RAP2A RASSF1 RCAN1 RCAN2 REG1A RNF167 RPS5 S100A2 S100PBP
SAP18 SAXO6 SCPEP1 SDC2 SERPINE1 SESN1 SGMS1 SLC16A2 SLC1A4 SLC25A1 SLC30A1 SMAD6 SMAD7 SNAI2 SNX7 SORBS1 SPINK1 SPOP SRC SSBP2 SSPN STAG2 SYBU SYNPO TARP
TBX3 TGFBR3 TLE4 TMEM14A TMEM45A TMT1A TNS1 TPI1 TPM2 TRAPPC3 TRPS1 TSC22D3 TUFT1 TWIST1 UNC119B UPF3A VOPP1 XPOT YBX3 YTHDF3 ZEB2 ZIC1

Set: SANT-2
